Set: Ecabet
Species: Homo sapiens
Database: Enrichr library LINCS L1000 Chem Pert Consensus Sigs
Set type: genes differentially expressed after treatment with a drug or compound
Resource: https://maayanlab.cloud/sigcom-lincs/#/Download

Up-regulated or higher (246):
ABCA8, ABCB1, ACTA2, ACTG2, ADAM28, ADD3, ADRB2, AHR, AK4, AKAP12, AKR1B10, ALDOB, AMACR, ANP32E, ANXA1, AP1S2, APOC2, APOE, APOO, AQP1, ARL6IP1, ARL6IP5, ATP5MC2, ATP5MG, ATP6V0E2,
B2M, BAALC, BCL2A1, BMP4, BPHL, CAPNS1, CARMIL1, CBFB, CCN3, CCNB1, CD302, CD59, CD69, CDC25B, CDKN1B, CFAP20, CLEC2B, CMPK1, CNIH3, CNR1, COBL, COCH, COG7, COL15A1, CP,
CRIP2, CRYAB, CRYL1, CSRP2, CXADR, CXCL5, CXCL6, CXCL8, CYBA, DAB2, DAZAP2, DHTKD1, DIO2, DKK1, DLD, DPH2, DSP, DSTN, E2F2, EDN3, EDNRB, EIF3I, ELOVL2, ELP5, ENC1,
ENO1, ERAP2, ETNPPL, EYA2, FABP1, FABP4, FABP7, FAM131A, FCGBP, FHL1, FKBP11, FMO2, FNDC3B, FOXC1, GAD1, GAP43, GATM, GFAP, GMDS, GNAS, GPER1, GPM6B, GPR137B, GPX3, GYPC,
HEY1, HHEX, HLA-A, HLA-B, HLA-DRA, HLA-E, HLA-F, HSP90AA1, HSPA8, HSPB1, HTATIP2, IFRD2, IL13RA2, JUNB, KCNJ16, KLF4, KLF9, KRT17, KRT5, LGALS1, LHFPL6, LITAF, LMO4, LRRN3, LTF,
LY75, LYVE1, MAF, MAN1A1, MAN1C1, MCCC2, MDFIC, MEF2C, MEOX2, METRN, MGP, MGST3, MIA, MIF, MMD, MMP1, MMP12, MPO, MSRA, MT1F, MT1X, MXI1, NAA40, NDP, NDUFC1,
NFIB, NRCAM, NRN1, PAH, PCOLCE2, PDE8B, PFKL, PFN1, PGAM1, PIK3R1, PLA2G2A, PLOD2, PLP1, PLPBP, PLSCR3, PLTP, PNKP, PNRC1, PON2, PPA1, PRKACB, PRMT1, PSMD6, PTGER4, PTN,
QKI, RAB11FIP1, RAB29, RAB4A, RAD23B, RARRES1, RBP4, RELN, RGS2, RHOB, RMND1, ROPN1B, RPL14, RPL15, RPL35, RPL36, RRAGD, S100A10, S100A2, S100A8, S100B, S100P, SACS, SAT1, SCRG1,
SDC2, SELE, SELENOT, SERPINA3, SERPINB4, SERPINB5, SERPINE2, SF3B5, SH3GL2, SLC26A4, SLC2A5, SLC4A4, SMURF2, SNCA, SNRPD2, SORBS1, SORL1, SOX10, SPATS2L, SPCS1, SPP1, SRGN, STOM, SUMO3, SUV39H1,
TARBP1, TCN1, TF, TFF1, TFPI, TNC, TNFRSF11B, TPD52, TPI1, TPK1, TUBB2A, TXNIP, TYRP1, U2AF1, UBE2S, VAMP8, VPS35, WSB2, WWTR1, YPEL5, ZIC1

Down-regulated or lower (242):
ASNS, GPRC5A, EXPH5, MN1, NXN, MEIS2, ELF4, ISG15, MEST, CAPN1, GABRE, CYP4B1, CDS1, CXCL2, IFI44L, NFATC4, SRD5A1, CLC, SUCLA2, ZBED2, CTR9, RBP1, ITPR3, NYNRIN, RPL10,
PFKM, TPSB2, SMPDL3B, OGT, FZD5, OAS1, ULK1, KLF13, CXCL9, SLC4A2, TES, SFTPD, PDGFRL, EIF1AY, SOX11, SFTPB, UGT8, RRBP1, CALCA, KIAA0232, SHMT2, CKB, LAP3, ST6GALNAC5, RPS4Y1,
MPP1, TBC1D9, ANKRD11, CXCL11, CFB, DNMT1, FKBP4, CST6, PLEKHM1, GDPD3, AEBP1, COL16A1, PTGER3, FUT1, RNF19B, NOTCH1, HPSE, MYOF, SPINK1, PSEN1, MICAL2, CAPG, GSTM3, MED13, CHAC1,
ETS2, NADK, ZNF532, ATF3, WSB1, CREB1, GMPR, ARNT2, COL5A1, PHTF2, ATP2A3, FGG, PXDN, RUFY3, MYO1D, PLXNB2, PON3, MET, PDGFC, PTP4A3, GCH1, PID1, CNPY3, LIF, PRKCI,
SH3BP4, CHST15, SEMA3C, TMEM131, CYP1B1, SAMD9, OXTR, PLAGL2, GAB2, CLIC5, SERPINA5, SRC, NUDT9, MYH10, NAV3, ATP9A, SLC7A5, GNMT, DCHS1, NVL, PLAAT3, LYPD1, PCGF3, TNNT1, GNAI1,
NCOA3, OAS3, REC8, LST1, CLIC3, ARAP1, TNS1, TPST2, ITSN2, SLPI, CRISPLD2, TRIB3, EXT1, MEIS1, MALL, PDGFD, PKP2, BLVRB, HBD, TTC39A, PGGHG, MB, ADCY1, PTPN3, KCNS3,
SYBU, PMM2, CILP, CRISP3, PRSS8, WT1, KCNE4, VPREB3, SALL2, CPB1, PWWP3A, ICAM1, GABBR1, PLCXD1, CLIP2, DAXX, XAF1, SCNN1A, STC2, FOXO1, CIT, CTSL, RBFOX2, TMBIM1, DENND1B,
RSAD2, APOBEC3A, CXCL10, NR4A1, VEGFA, NIT1, SPINT1, SIRT3, CDH11, GATA6, SCPEP1, PPP4R3A, PGRMC2, BCAM, MMP19, PIEZO2, SQLE, ADGRA3, CDC42EP3, F3, IDO1, SLC19A2, DHCR24, ZFP36L1, APBB2,
SIDT2, LGALS3BP, CTH, PMM1, EPHB2, TIMM9, ISLR, MORC2, PTPN13, ZFPM2, NFE2, CD44, PDLIM5, DAPK1, SELENBP1, DLK1, CNIH4, CYFIP2, ADCY7, CCL20, GBP1, DOCK9, TTC13, SOCS1, FRZB,
C2CD5, PTK7, RGS4, ALOX5, SFTPA2, SLC38A1, FBXL12, SCUBE2, CD9, MZB1, GSE1, LRRC15, TENT4A, GEM, CASP10, COL4A5, ALCAM
